# CPC002 VCAP 24H-ski ii-10.0

Organism: Homo sapiens
Source: Enrichr library LINCS L1000 Chem Pert
Set type: genes differentially expressed after treatment with a drug or compound
Resource: https://clue.io/

Up-regulated or higher (124):
- AASS (aminoadipate-semialdehyde synthase)
- ABAT (4-aminobutyrate aminotransferase)
- ABCA1 (ATP binding cassette subfamily A member 1)
- ACTL7A (actin like 7A)
- ACYP2 (acylphosphatase 2)
- ADA (adenosine deaminase)
- ADAM10 (ADAM metallopeptidase domain 10)
- ADAM11 (ADAM metallopeptidase domain 11)
- ADCY2 (adenylate cyclase 2)
- ADD3 (adducin 3)
- ADH5 (alcohol dehydrogenase 5 (class III), chi polypeptide)
- AGXT (alanine--glyoxylate aminotransferase)
- AKAP13 (A-kinase anchoring protein 13)
- AKR1C2 (aldo-keto reductase family 1 member C2)
- ALDOB (aldolase, fructose-bisphosphate B)
- ALOX5AP (arachidonate 5-lipoxygenase activating protein)
- ANKRD12 (ankyrin repeat domain 12)
- AP3S2 (adaptor related protein complex 3 subunit sigma 2)
- APOE (apolipoprotein E)
- ARHGAP12 (Rho GTPase activating protein 12)
- ARHGAP26 (Rho GTPase activating protein 26)
- ARHGAP35 (Rho GTPase activating protein 35)
- ARHGEF17 (Rho guanine nucleotide exchange factor 17)
- ARHGEF3 (Rho guanine nucleotide exchange factor 3)
- ASAP3 (ArfGAP with SH3 domain, ankyrin repeat and PH domain 3)
- ASF1A (anti-silencing function 1A histone chaperone)
- ASMT (acetylserotonin O-methyltransferase)
- ATAD2 (ATPase family AAA domain containing 2)
- BLVRA (biliverdin reductase A)
- BMP3 (bone morphogenetic protein 3)
- BMP7 (bone morphogenetic protein 7)
- BNC2 (basonuclin zinc finger protein 2)
- C2CD5 (C2 calcium dependent domain containing 5)
- CBLL1 (Cbl proto-oncogene like 1)
- CCKAR (cholecystokinin A receptor)
- CCL25 (C-C motif chemokine ligand 25)
- CCNA2 (cyclin A2)
- CCR3 (C-C motif chemokine receptor 3)
- CCR9 (C-C motif chemokine receptor 9)
- CD40 (CD40 molecule)
- CD55 (CD55 molecule (Cromer blood group))
- CD7 (CD7 molecule)
- CD81 (CD81 molecule)
- CDHR1 (cadherin related family member 1)
- CEBPD (CCAAT enhancer binding protein delta)
- CELSR3 (cadherin EGF LAG seven-pass G-type receptor 3)
- CENPN (centromere protein N)
- CEP104 (centrosomal protein 104)
- CLN3 (CLN3 lysosomal/endosomal transmembrane protein, battenin)
- COCH (cochlin)
- CORO2B (coronin 2B)
- CORT (cortistatin)
- COTL1 (coactosin like F-actin binding protein 1)
- CPA4 (carboxypeptidase A4)
- CRBN (cereblon)
- CREB1 (cAMP responsive element binding protein 1)
- CRTAP (cartilage associated protein)
- CYP2J2 (cytochrome P450 family 2 subfamily J member 2)
- CYP2W1 (cytochrome P450 family 2 subfamily W member 1)
- DCUN1D4 (defective in cullin neddylation 1 domain containing 4)
- DHX38 (DEAH-box helicase 38)
- DHX9 (DExH-box helicase 9)
- DIO3 (iodothyronine deiodinase 3)
- DMRT1 (doublesex and mab-3 related transcription factor 1)
- DNMT3L (DNA methyltransferase 3 like)
- DPYSL4 (dihydropyrimidinase like 4)
- DSE (dermatan sulfate epimerase)
- EEF1D (eukaryotic translation elongation factor 1 delta)
- EIF3M (eukaryotic translation initiation factor 3 subunit M)
- ELP3 (elongator acetyltransferase complex subunit 3)
- EOLA1 (endothelium and lymphocyte associated ASCH domain 1)
- EP300 (EP300 lysine acetyltransferase)
- EPN2 (epsin 2)
- EPOR (erythropoietin receptor)
- ERGIC3 (ERGIC and golgi 3)
- ERLIN1 (ER lipid raft associated 1)
- EZH1 (enhancer of zeste 1 polycomb repressive complex 2 subunit)
- FASTKD1 (FASTK mitochondrial RNA regulator 1)
- FERRY3 (FERRY endosomal RAB5 effector complex subunit 3)
- FOXG1 (forkhead box G1)
- GAPDH (glyceraldehyde-3-phosphate dehydrogenase)
- GGCX (gamma-glutamyl carboxylase)
- GRID2 (glutamate ionotropic receptor delta type subunit 2)
- GRM4 (glutamate metabotropic receptor 4)
- GTSE1 (G2 and S-phase expressed 1)
- H4C1 (H4 clustered histone 1)
- HCG4B (HLA complex group 4B)
- HEMK1 (HemK methyltransferase 1, mitochondrial release factors N(5)-glutamine)
- HSD17B10 (hydroxysteroid 17-beta dehydrogenase 10)
- HSD17B11 (hydroxysteroid 17-beta dehydrogenase 11)
- IGHM (immunoglobulin heavy constant mu)
- INVS (inversin)
- JUN (Jun proto-oncogene, AP-1 transcription factor subunit)
- KDR (kinase insert domain receptor)
- KIFC3 (kinesin family member C3)
- LINC03124 (long independently transcribed non-coding RNA 3124)
- LYRM1 (LYR motif containing 1)
- MBNL2 (muscleblind like splicing regulator 2)
- MNAT1 (MNAT1 component of CDK activating kinase)
- MRM1 (mitochondrial rRNA methyltransferase 1)
- MVB12B (multivesicular body subunit 12B)
- MYLK (myosin light chain kinase)
- NPAS1 (neuronal PAS domain protein 1)
- NPRL2 (NPR2 like, GATOR1 complex subunit)
- NPRL3 (NPR3 like, GATOR1 complex subunit)
- NRF1 (nuclear respiratory factor 1)
- PKP3 (plakophilin 3)
- POLD4 (DNA polymerase delta 4, accessory subunit)
- PPAT (phosphoribosyl pyrophosphate amidotransferase)
- PRKAG2 (protein kinase AMP-activated non-catalytic subunit gamma 2)
- PTK2B (protein tyrosine kinase 2 beta)
- RBM15B (RNA binding motif protein 15B)
- RGS2 (regulator of G protein signaling 2)
- RNF34 (ring finger protein 34)
- RPAP1 (RNA polymerase II associated protein 1)
- RRP8 (ribosomal RNA processing 8)
- SKIC2 (SKI2 subunit of superkiller complex)
- SMG7-AS1 (SMG7 antisense RNA 1)
- SYNGR3 (synaptogyrin 3)
- TAX1BP1 (Tax1 binding protein 1)
- TMEM258 (transmembrane protein 258)
- TRIM13 (tripartite motif containing 13)
- UNC93B1 (unc-93B1 regulator of TLR signaling)
- WDR26 (WD repeat domain 26)

Down-regulated or lower (71):
CMA1 ADCK2 BCL6 FXYD3 TGFBR2 CD3E PRKACA NHLRC2 ARL1 TCP10L DOCK9 AKTIP CCND3 YRDC GMDS HNRNPL CNOT4 ALOX12 KYAT3 TRAM2 PLEKHH3 DPY19L2P2 CHL1 H2AC6 CDC42
CABIN1 SEC61A2 PIN1 HMBS PRAMEF11 ANKHD1 LHCGR PCLAF CEP164 DPT IGSF3 COX5B ATP2B2 NR4A2 C8A ATP6V1D SNTB2 IKBKB GRAMD4 CDC16 CASKIN2 BZW1 BMP5 FKBP14 CPNE3
HTR5A FOLH1 UBE3C LDAH C8orf44 INPP1 AGL NPAS2 PSMB10 CMPK1 APOE DDX5 EIF4EBP1 FXYD5 AUH EPS8L2 PTPRC ANO10 RECK DTNA PLXND1
